Gene list: CPC006 HCC515 6H-l-sulforophane-10.0
Species: Homo sapiens
Database: Enrichr library LINCS L1000 Chem Pert
Set type: genes differentially expressed after treatment with a drug or compound
Resource: https://clue.io/

Up-regulated or higher (44):
SYNGR3, ITGA4, ABCA5, ATP6V0A1, NUP210, CLN3, CD81, SOS2, AMT, ITGB4, C2orf72, FPGS, CEP97, EP300, NPRL3, HDAC6, CACTIN, IGHM, PTK2B, HSPH1, SH3BP5, LDB3, ZNF586, PRPF18, NR0B2,
NREP, ABCA1, TMEM258, KCNJ13, CAPN10, MELK, DRAM1, FTSJ1, CD84, KRT31, TIMP3, AMZ2, ANKRD12, LYRM1, ERAP1, DMAC2L, BSPRY, ABCA6, GJB3

Down-regulated or lower (38):
- AHNAK (AHNAK nucleoprotein)
- APOA1 (apolipoprotein A1)
- ARHGAP35 (Rho GTPase activating protein 35)
- ARHGDIA (Rho GDP dissociation inhibitor alpha)
- ASXL2 (ASXL transcriptional regulator 2)
- AURKA (aurora kinase A)
- BCL7A (BAF chromatin remodeling complex subunit BCL7A)
- CAV1 (caveolin 1)
- CAV2 (caveolin 2)
- CCNC (cyclin C)
- CCP110 (centriolar coiled-coil protein 110)
- CD86 (CD86 molecule)
- CDK10 (cyclin dependent kinase 10)
- CHL1 (cell adhesion molecule L1 like)
- CHML (CHM like Rab escort protein)
- COL10A1 (collagen type X alpha 1 chain)
- COL11A1 (collagen type XI alpha 1 chain)
- COL16A1 (collagen type XVI alpha 1 chain)
- DCAF11 (DDB1 and CUL4 associated factor 11)
- DNASE1L1 (deoxyribonuclease 1 like 1)
- DSP (desmoplakin)
- ECEL1 (endothelin converting enzyme like 1)
- ELK4 (ETS transcription factor ELK4)
- ERBB3 (erb-b2 receptor tyrosine kinase 3)
- FXYD6 (FXYD domain containing ion transport regulator 6)
- GABBR2 (gamma-aminobutyric acid type B receptor subunit 2)
- GAL (galanin and GMAP prepropeptide)
- GDI2 (GDP dissociation inhibitor 2)
- GLUD2 (glutamate dehydrogenase 2)
- GNAI3 (G protein subunit alpha i3)
- H4C4 (H4 clustered histone 4)
- IL16 (interleukin 16)
- KRT10 (keratin 10)
- L1CAM (L1 cell adhesion molecule)
- NPAS2 (neuronal PAS domain protein 2)
- PHKB (phosphorylase kinase regulatory subunit beta)
- SGF29 (SAGA complex associated factor 29)
- SLCO5A1 (solute carrier organic anion transporter family member 5A1)
